Gene list: BRIX1
Species: Homo sapiens
Database: Harmonizome dataset LINCS L1000 CMAP CRISPR Knockout Consensus Signatures
Description: BRX1, biogenesis of ribosomes.  (NCBI Entrez Gene Database, 55299)
Link: https://ncbi.nlm.nih.gov/gene/55299
Set type: gene perturbation
Association: gene-gene associations by differential expression of gene A following perturbation of gene B
Measurement: gene expression by L1000 assay

Increased expression (250):
DLK1, SIRT3, SEMA3C, CDC20, HK1, COL4A5, EGR1, SELENOP, ENC1, NELL1, CTSZ, EGR3, XPO7, PRKCA, NBPF10, PDGFRA, TXLNA, SRC, COL4A6, HLA-DQA1, ANPEP, MOXD1, TRPS1, DPYD, SORL1,
ABCC3, HNMT, COL6A3, TSPAN5, RNF167, PDGFC, ISLR, EFNB2, SLCO2B1, CHKB, F13A1, NR2F1, NAV2, TBL1X, SMARCA1, LAMB1, AP2A2, KLF10, GLG1, NCOR2, TLR4, ACTG2, SRPX, LAMC2, AMPD3,
MFHAS1, FCGBP, RXRA, GOLIM4, PCOLCE, NFIC, EIF4G1, UFL1, KANK2, GAA, SVIL, SASH3, IRS1, COL6A1, SSBP2, IL2RB, COL1A2, PSD3, PBX3, TOX3, CDC42EP3, EPHX2, PKM, YLPM1, SPATA20,
NACC2, SPRED2, PALLD, KYNU, TRIB2, CFI, APLP2, GNAS, RBL2, TTC3, PTGIS, DDAH1, ADAT1, SEPTIN9, ID4, PER3, NLGN4X, SLA, FKBP10, COL3A1, LGR4, LAMA2, MAF, SLC39A4, PGGHG,
RAB25, ABHD2, DDR2, CAPZB, MCF2L, CYTIP, SEMA4D, ADARB1, GSTT1, RERE, CSGALNACT1, ARHGEF12, MAPK1IP1L, ADAMTS1, RIC8A, STK26, MARCHF8, DLG5, MBOAT7, AMT, DLST, SYNJ2, ANKRD11, RBM47, MLXIP,
RAD23B, PEG3, UBE3B, PPP2R5C, BMI1, FBLN1, PCDH9, ADD1, TADA2A, PER1, MPP1, ACTA2, TUBB4B, P2RY13, PLAGL1, LTBP1, BCL2, MAGED1, PDZRN3, EREG, MXRA5, ITGB2, FKBP9, LAMB3, GPSM2,
KLF7, TRMT5, RPRD2, EGR2, LPXN, HEPH, ABCG1, CHIC2, SLC37A4, SMTN, LMNA, ZBTB18, H1-0, PFN1, HLA-DRB1, ALDH1A2, DHRS11, PCYOX1, SPINT2, CHD7, ZMIZ1, GPR183, PLBD1, CYTH1, ACP6,
ALDH3B1, AP2B1, CPM, ARFGAP3, ZSCAN18, C1QA, GEM, MAN2A1, TIMM17B, CD209, AKAP13, NR1D2, BBS1, TBX3, SNX7, SEC16A, MLLT3, SPG11, CCR7, RCAN1, AGR2, PLAT, EIF4G3, CD84, LRP1,
SERPINA1, HMGB2, SIPA1L1, COLEC12, A2M, STAB1, GIMAP5, SETBP1, DYNLL1, TBC1D16, CHD4, PER2, GCLC, IGF1, FAM120A, MPRIP, TXNIP, ATXN1, SIAH2, PLXNB2, THBS1, AGRN, PLEK2, GNA11, ZNF185,
NBR1, ITGA6, ACTB, C1RL, SLC25A37, MAGEA3, R3HDM4, RRM1, TLE4, UBR4, LRBA, PNMA1, CD8A, TRIM28, C1QB, ACP5, BRD4, DPYSL3, MAP1B, HMGN1, RNASE6, GALNT10, NCOA1, GALNT2, SON

Decreased expression (250):
DNAJA3, HSPA1A, BMP4, CYB5A, CA2, TNFSF10, NUDT9, UCHL1, MT1E, MT1X, FABP4, ADIRF, CASP7, SGK1, S100A8, MMP1, FABP5, TMSB15A, AKAP12, CXCL8, SLPI, TIMM22, AZGP1, MT1M, ANXA1,
S100A9, ISG20, NTS, HERPUD1, PYCARD, CLU, MT1G, ALDH1A1, PLAAT3, HILPDA, ABLIM1, SLC4A4, MT1HL1, CRYAB, PLIN2, HSPB8, NUPR1, MRPL18, GREM1, H2BC5, BMP7, S100A10, ELOB, PRKAR2B, CAV2,
SLC1A1, MT1H, NNMT, ORC6, PI3, TSPO, GPRC5A, RAB29, GJA1, RAD51AP1, UGT2B28, AKR1B1, NPY1R, MT2A, HK2, FADS3, CLCA4, CD55, ABCC1, ABHD4, RABGGTB, TM4SF1, ADM, ENY2, MYBPC1,
CXADR, S100A7, IFIT3, CHI3L1, MYBL1, IFI6, TAC1, OSER1, CALML5, EEF1A2, TNFAIP6, SNRPB2, PPP1R1A, MT1F, ACAT2, MRPL34, EMP2, CCL20, ZNF721, POP7, MICB, CSRP2, SLC6A14, MSLN, TNNT1,
HMOX1, SIRPA, NRN1, ORC1, MCM2, PTS, GOLT1B, FIS1, NXN, ARHGAP29, LXN, BTF3P11, LCP1, CASP2, SPOCK1, PSMA7, CRABP2, STX7, PLA2G4C, CNPY2, LRP4, RWDD1, RAPGEF5, GPRC5B, TPD52,
CA4, ZCCHC2, OPN3, MTF2, MFAP5, TXNL4A, CD36, L1CAM, C3, ADIPOQ, ETNK1, NDUFAB1, DNAJB9, TMEM243, DRAM1, DEF8, ME1, KRT13, BTK, LMO2, PON2, MBD2, KRT23, CTSL, NAMPT,
SERPINB9, LSM8, SLC38A2, H2AC8, CA6, PKP2, NPEPL1, LAMTOR5, ITGB1BP1, VAMP1, CRIP2, PCK1, NSG1, ADH1B, IFI27, DSCC1, UFD1, MARCHF3, PLK2, CRK, RRS1, ELOVL4, STATH, GAL, HERC5,
LINC00623, CREM, BTG3, KCNK12, TCEAL9, F3, DSG3, IFIT1, LGALS1, SDF2L1, C1orf54, RBM34, HSPA6, SEMA6A, SAT1, HHEX, NDUFB3, PPA1, SLC2A10, EIF5A, MGST3, BEX1, RABEP2, ISG15, FKBP11,
PIR, HSPE1, NDUFA7, CST3, EMP3, NRCAM, GLA, IL6, DEPP1, CD40, PAM16, CARHSP1, CITED2, SLC39A14, NDC1, TXNL1, KLF4, CGRRF1, GGH, DEFB4A, BIRC3, LY6E, TERT, MXI1, SP110,
FXYD3, MCAM, FBXO11, ACKR3, CALB1, LUM, ATP6V1G1, STIMATE, CDK7, NSDHL, LOX, NEU1, NXT1, CST1, BASP1, CD79B, KCNJ16, SCGB2A2, UBE2I, HMGCS1, HPGDS, NFE2L3, PDE4B, TEX10, ADGRG2
